LJP009 A375 24H-AZD7762-10
Homo sapiens, Enrichr library LINCS L1000 Chem Pert

Set type: genes differentially expressed after treatment with a drug or compound
Resource: https://clue.io/

Up-regulated or higher (40):
MAFB, SQSTM1, CAPG, RHOBTB3, SCGB2A2, SLC16A6, IL6, ACSL1, MSMB, ERBB2, PYCR1, C1QB, SLC1A4, CYP1B1, CRISPLD2, KCNJ16, DNAJC6, GPNMB, FHL2, MOK, TMEM176B, MME, LXN, SERPINA1, NQO1,
NUPR1, INHBA, HMOX1, APOD, SERTAD2, EEF1A2, VAT1, CFD, LGALS3, SRGN, MT1G, GPRC5A, SLC39A8, FCER1G, CYP1A1

Down-regulated or lower (34):
- ABHD17A (abhydrolase domain containing 17A, depalmitoylase)
- ACSL5 (acyl-CoA synthetase long chain family member 5)
- CA12 (carbonic anhydrase 12)
- CARHSP1 (calcium regulated heat stable protein 1)
- CAV2 (caveolin 2)
- CD69 (CD69 molecule)
- CLCA2 (chloride channel accessory 2)
- DLK1 (delta like non-canonical Notch ligand 1)
- DMAC2L (distal membrane arm assembly component 2 like)
- DSG3 (desmoglein 3)
- FGFR3 (fibroblast growth factor receptor 3)
- FXYD3 (FXYD domain containing ion transport regulator 3)
- GOLGA8A (golgin A8 family member A)
- GPM6B (glycoprotein M6B)
- HLA-C (major histocompatibility complex, class I, C)
- HPGD (15-hydroxyprostaglandin dehydrogenase)
- ISOC1 (isochorismatase domain containing 1)
- ITM2A (integral membrane protein 2A)
- KLF4 (KLF transcription factor 4)
- KRT6A (keratin 6A)
- KRT6B (keratin 6B)
- PLOD2 (procollagen-lysine,2-oxoglutarate 5-dioxygenase 2)
- PNMA2 (PNMA family member 2)
- RBP1 (retinol binding protein 1)
- RGS5 (regulator of G protein signaling 5)
- S100A7 (S100 calcium binding protein A7)
- SDC2 (syndecan 2)
- SELENOP (selenoprotein P)
- SERPINB3 (serpin family B member 3)
- SPARC (secreted protein acidic and cysteine rich)
- SPINK5 (serine peptidase inhibitor Kazal type 5)
- SPRR1A (small proline rich protein 1A)
- SPRR1B (small proline rich protein 1B)
- TCF4 (transcription factor 4)
